SOX2 OE HUMAN GSE34920 CREEDSID GENE 1422 DOWN
Homo sapiens, ChEA3 benchmark signatures

Content: genes that go down after a single transcription factor is knocked out, knocked down or overexpressed (GEO study)

Genes (295):
PAICS, BNIP3, NDUFV2, AFG3L2, PSMB10, RPL4, SRSF1, PABPC1, PBX3, NOL7, RPS16, CXXC5, COX5B, ATP5F1A, VASH2, TRMT112, MRPS6, RPL17, RRM1, EEF1G, RNASET2, GTF2IP1, IFITM2, HERC5, SEPHS1,
NUP37, HDAC1, SLC33A2, RPL27A, APOE, ATP5MF, COX7A2, LDHA, DNAJB6, RPL13AP3, MT1X, PPT1, PLIN3, UBE2G1, PHF5A, TOMM6, KIF20A, RPL7A, COX6C, RAB17, MRPL17, RPS21, NPC2, NECTIN3, RPL18,
TOMM7, EIF3M, TMEM158, SOX2, ATP5PO, LSM2, SCD, CAMLG, PDHB, TERF1, MT1F, KHDRBS1, ARL2, RPUSD4, SRSF2, LAGE3, LTA4H, MSH6, LAMTOR4, GSPT1, MT1A, NPM3, HSP90AB1, PET100, IMP3,
ALPL, COX7C, HMGN1, MTA3, QPRT, DLGAP5, CARHSP1, MDH1, COX5A, ATP5PD, ID3, TMEM256, FSCN1, NDUFA3, FBL, MCM6, DHX15, TMEM183BP, RPL36AL, H4C3, RPL35A, BTF3, SNRPD2, HNRNPA3, GAL,
YWHAH, HSPE1, SALL4, IFITM3, PCBP1, RNA28S5, MT2A, UQCC2, EBPL, PAFAH1B3, SNRPA1, TYMSOS, RPL38, DNMT3B, METAP1, FDFT1, NASP, RPS12, COMMD7, MATR3, ALDH7A1, SLC25A5, MFGE8, CALM2, TENT5B,
VGF, PDLIM1, MKRN1, AP1S1, RPS3, COXFA4, RPS9, ALDH9A1, SNURF, UCA1, RPS27, GLO1, USO1, ACOT13, SNAR-A1, PRMT1, ACO1, RPS11, CKS2, MCM4, ALDOC, NUCKS1, MRPS17, YBX3, DIAPH2,
TOMM20, SLC7A3, RPL30, RASL11B, LGALS1, FOXO1, PTTG1, POLR2H, KCNK12, C1QBP, HMGCS1, NOP10, APEX1, GJA1, RPL13AP6, ZIC3, CYBA, MT1E, RPL24, MALSU1, HSP90B1, CAMKV, XPO1, SAE1, NOP53,
RPL13AP5, TUBB, HNRNPA1P33, HNRNPH1, SERPINE2, CSE1L, TMEM147, RPL12, DPPA4, ACTG1, PARP1, PGK1, MT1G, SLC25A39, RPS10, DCAKD, RPS24, RPL13AP20, RPS18, NDUFS5, CMAS, RPS26P11, RPS15, EEF2, HSPD1,
TMSB15A, PIM2, COX17, SLC25A6, NUCLEOLIN, ATP5MC2, UQCRFS1, FXYD5, PRDX4, RMI2, TECR, NDUFB7, EIF4B, PRC1, LDHB, APP, MT1H, H3-3A, NUSAP1, CRABP1, METAP2, HMGCR, STMN3, RNA18S5, EIF3E,
QARS, COX8A, TMEM258, UBE2C, CHTOP, AHCY, MRPS24, ITM2C, TFRC, LDB2, P3H2, ALDOA, TKT, ZFP42, ATIC, LAPTM4B, GTF2E2, UBB, RBMX, MAD2L2, CCND1, UGP2, HNRNPD, MDH2, HSD17B4,
TUBA1B, LITAF, NUP88, SCGB3A2, CXADR, RALA, CCNA2, AURKA, S100A4, MED28, RPS17, H3P6, SUMO2, SNRPN, SCNN1A, PGM1, SNRPG, PRDX6, ATP5F1B, HSPA8, PTBP3, RPL15, PGAM1, RPL13A, NDUFB5,
WDR18, RPA3, TRIM71, IFITM1, SLC25A3, RPS5, EIF3L, IMPDH2, AASS, RPS25, TOP2A, FASN, BTBD2, EPCAM, RBPMS2, LY6E, PPP1CC, TEAD2, CD24, SUMO3
